Set: CPC006 A673 6H-pifithrin- ?-10.0
Species: Homo sapiens
Database: Enrichr library LINCS L1000 Chem Pert
Set type: genes differentially expressed after treatment with a drug or compound
Resource: https://clue.io/

Up-regulated or higher (124):
CAPN6, LAMB4, AMT, GEMIN4, RGS2, AKAP9, ESR1, ST3GAL6, CLN3, MOG, AP1M2, EPS8, HNRNPH3, GYS1, CAPN10, CABP5, ZNF10, ASRGL1, C11ORF48, DVL1, EPOR, SYNGR3, ITGB3, PRB1, CDHR1,
ACO2, LAP3, LYRM1, PMPCA, MELK, ICAM3, IGHM, ASGR1, AMZ2, RARB, BTBD7, CACFD1, HOMER2, AASS, NPBWR2, PMP22, CHD8, DBH, FN1, C6orf62, ZNRF4, TMEM132A, LOXL1, AK2, UTP14A,
FBXW10B, ADH5, NR2E1, P2RY13, NMT1, APBB2, EIF4B, UTP25, STAMBP, HADHA, ATP5PO, ABAT, CENPS, CIB2, CROCC, GNA11, AAK1, RECK, IQCH, CRB1, COL4A3, SH3BP5, EDA, STX1A, UBE2C,
APOE, TRIM13, ARID5A, HSPH1, CD44, ERGIC3, HNF4G, FECH, BSPRY, DNTTIP2, TMEM258, HEMK1, TUBB6, CASKIN2, C5, HDC, ZNF586, EXOSC5, B3GALT1, MAPKAPK2, CD81, MBNL2, ANKRD12, PNLIPRP2, ERLIN1,
MRPL24, REEP5, UBQLN2, ALDOB, TMEM267, HNRNPH2, ABCA1, NREP, NR2F6, EP300, SPACA9, HSP90B1, DICER1, ERG, SLC27A3, PTK2B, PKP3, ACSBG1, NTRK2, ATP2A3, AP2S1, GPR22, CEP97, GRAMD1B

Down-regulated or lower (60):
- C1QL1 (complement C1q like 1)
- CLEC1B (C-type lectin domain family 1 member B)
- ZNF83 (zinc finger protein 83)
- ALOX5AP (arachidonate 5-lipoxygenase activating protein)
- ARHGEF17 (Rho guanine nucleotide exchange factor 17)
- TJP1 (tight junction protein 1)
- PPP1R17 (protein phosphatase 1 regulatory subunit 17)
- DDR1 (discoidin domain receptor tyrosine kinase 1)
- CDK1 (cyclin dependent kinase 1)
- ZXDB (zinc finger X-linked duplicated B)
- BAD (BCL2 associated agonist of cell death)
- HAUS5 (HAUS augmin like complex subunit 5)
- FFAR2 (free fatty acid receptor 2)
- ALDH3A2 (aldehyde dehydrogenase 3 family member A2)
- EGFR (epidermal growth factor receptor)
- COPS8 (COP9 signalosome subunit 8)
- ATP6V0A4 (ATPase H+ transporting V0 subunit a4)
- DAXX (death domain associated protein)
- TEAD3 (TEA domain transcription factor 3)
- PSME2 (proteasome activator subunit 2)
- ITGA2B (integrin subunit alpha 2b)
- CLINT1 (clathrin interactor 1)
- C1orf35 (chromosome 1 open reading frame 35)
- PTPN21 (protein tyrosine phosphatase non-receptor type 21)
- CD33 (CD33 molecule)
- ABR (ABR activator of RhoGEF and GTPase)
- CD93 (CD93 molecule)
- ALDH9A1 (aldehyde dehydrogenase 9 family member A1)
- ATP2B1 (ATPase plasma membrane Ca2+ transporting 1)
- NRXN2 (neurexin 2)
- CTTN (cortactin)
- ATP2B3 (ATPase plasma membrane Ca2+ transporting 3)
- COPS7B (COP9 signalosome subunit 7B)
- CREM (cAMP responsive element modulator)
- ANGEL2 (angel homolog 2)
- ICAM2 (intercellular adhesion molecule 2)
- IMPDH1 (inosine monophosphate dehydrogenase 1)
- PRUNE1 (prune exopolyphosphatase 1)
- B4GALT4 (beta-1,4-galactosyltransferase 4)
- IFT74 (intraflagellar transport 74)
- TALDO1 (transaldolase 1)
- CARD10 (caspase recruitment domain family member 10)
- TANC2 (tetratricopeptide repeat, ankyrin repeat and coiled-coil containing 2)
- ADK (adenosine kinase)
- BMAL1 (basic helix-loop-helix ARNT like 1)
- NAXD (NAD(P)HX dehydratase)
- ATXN10 (ataxin 10)
- AHNAK (AHNAK nucleoprotein)
- ZNF821 (zinc finger protein 821)
- IGHM (immunoglobulin heavy constant mu)
- ALDOA (aldolase, fructose-bisphosphate A)
- COX7A2 (cytochrome c oxidase subunit 7A2)
- CEBPD (CCAAT enhancer binding protein delta)
- GRK3 (G protein-coupled receptor kinase 3)
- H2BC8 (H2B clustered histone 8)
- CADM4 (cell adhesion molecule 4)
- ZXDC (ZXD family zinc finger C)
- JHY (junctional cadherin complex regulator)
- MMP1 (matrix metallopeptidase 1)
- ATP8B2 (ATPase phospholipid transporting 8B2)
